Silenced gene: MTFP1
Species: Homo sapiens
Database: CM4AI KOLF21J CRISPRi Gene Perturbation Atlas, Harmonizome

Up-regulated genes (209):
ITGAX, TBX21, FAM81B, ZNF324, SSU72L5, FADS1, DNAJC22, SLC36A2, NFYA, ARHGAP30, HIPK3, SMNDC1, IL19, CCDC138, TESPA1, TMEM212, DTHD1, CCNC, VPS45, FAM180B, BMP3, ANKMY2, TRPC7, ATOH7, TBPL2,
TLR9, CTSS, DMRTA2, THEMIS, PGC, NPAP1, ATXN1L, RORC, UBE2U, BAALC, CIROZ, NOX1, TPRX1, LPO, REELD1, ANKRD20A1, FBXO39, LY6G6C, PAGE2B, CARD18, ITGAD, C19orf33, CA6, DEFB106B, MYRF,
LTB, OR2J3, MAPK11, CACNG3, FAM177B, TAOK1, F2RL3, CES4A, CCL5, F11, APOBEC1, ATP1B2, IL25, MAL, ZNF727, SS18L1, STYXL2, TAF2, TEX46, PRSS54, FIMP1, CIROP, MEFV, HSPB6, NDP,
NLK, SPI1, RNF183, SIX3, FPR1, OR52I2, NT5C1B, NUGGC, C11orf91, CSNK1A1, PLA2G4D, IQCF1, C10orf67, EVPLL, RTL9, ACER1, NPAS4, PATE3, COXFA4L2, TLDC2, ELOA2, DUXA, SCML4, TRADD, TCF23,
APCDD1L, BLNK, RAX, TWIST1, SCPPPQ1, JPH2, GRK7, ZFX, CABP5, METTL23, TGM1, ANKRD62, ERVW-1, OR9Q1, CLEC19A, LAMP3, SLC49A4, ZNF586, MS4A5, NPPA, SLC22A13, SLC19A1, PDZRN4, GFI1B, GBP6,
UROC1, OR52N4, RAX2, ABHD14B, LHX2, DIO3, PLD4, ZNF607, LITAFD, TMEM156, FIRRM, IL23R, ALKBH8, CATSPERZ, SLITRK1, PPP1R27, PELI1, CTAGE15, RGCC, OR52L1, SULT1C3, FAM90A11, GFAP, SCRT2, CBY1,
ZPLD1, TLX3, CATIP, IFT56, DOK2, DBX2, EPHB3, MUTYH, SDS, NWD1, BTBD10, SRSF1, TYROBP, CDH19, SCGN, GDF11, TBC1D28, CTDSPL2, TUBB4A, H2BW2, UBQLNL, EMILIN1, TBXA2R, CLIC5, C1orf141,
RLBP1, MYO16, TECRL, RGS13, MRPL28, LYRM1, ZP2, DLK2, HGD, NMUR2, RNASE6, DNAJC5B, PDE4D, UTS2, PIP5K1A, TLR8, ZSCAN4, C2orf66, CLEC4C, SLC60A1, CTXN2, MPC1, MMP20, SRRD, FKBP6,
EXOC3L4, SOX18, LTK, DBH, FAM168B, BANF2, SSTR3, PODN, PCDHB10
